Organism: Homo sapiens
Source: Harmonizome dataset Carcinogenome Chemical Perturbation Carcinogenicity Signatures
Set type: small molecule perturbation
Association: gene-small molecule perturbation associations by differential expression of gene following small molecule perturbation
Measurement: gene expression by L1000 assay

Increased expression (14):
- MAMLD1 (mastermind like domain containing 1)
- RPP38 (ribonuclease P/MRP subunit p38)
- SATB1 (SATB homeobox 1)
- LYN (LYN proto-oncogene, Src family tyrosine kinase)
- TBX2 (T-box transcription factor 2)
- INTS3 (integrator complex subunit 3)
- GNA15 (G protein subunit alpha 15)
- CLNS1A (chloride nucleotide-sensitive channel 1A)
- IGFBP3 (insulin like growth factor binding protein 3)
- WFDC2 (WAP four-disulfide core domain 2)
- CHCHD2 (coiled-coil-helix-coiled-coil-helix domain containing 2)
- SSBP2 (single stranded DNA binding protein 2)
- ATP5F1C (ATP synthase F1 subunit gamma)
- SLC25A13 (solute carrier family 25 member 13)

Decreased expression (6):
- UFM1 (ubiquitin fold modifier 1)
- MAPK13 (mitogen-activated protein kinase 13)
- TENT4A (terminal nucleotidyltransferase 4A)
- SLC35F2 (solute carrier family 35 member F2)
- KDM3A (lysine demethylase 3A)
- HIF1A (hypoxia inducible factor 1 subunit alpha)

Set: CRCGN015_MCF10A.WT.HP_24H:H12
maleic hydrazide 11.03 um perturbation at 24 h in MCF10A.WT.HP (Carcinogenome)
